Organism: Homo sapiens
Source: Enrichr library LINCS L1000 Chem Pert
Set type: genes differentially expressed after treatment with a drug or compound
Resource: https://clue.io/

Up-regulated or higher (49):
- ADH5 (alcohol dehydrogenase 5 (class III), chi polypeptide)
- ALG8 (ALG8 alpha-1,3-glucosyltransferase)
- APOE (apolipoprotein E)
- AURKA (aurora kinase A)
- BCAT1 (branched chain amino acid transaminase 1)
- C11orf71 (chromosome 11 open reading frame 71)
- CA4 (carbonic anhydrase 4)
- CACNG4 (calcium voltage-gated channel auxiliary subunit gamma 4)
- CACNG5 (calcium voltage-gated channel auxiliary subunit gamma 5)
- CASP1 (caspase 1)
- CCDC59 (coiled-coil domain containing 59)
- CD207 (CD207 molecule)
- CHCHD7 (coiled-coil-helix-coiled-coil-helix domain containing 7)
- CTNNA1 (catenin alpha 1)
- DDX19A (DEAD-box helicase 19A)
- DHRS12 (dehydrogenase/reductase 12)
- DICER1 (dicer 1, ribonuclease III)
- EIF1AX (eukaryotic translation initiation factor 1A X-linked)
- G6PC2 (glucose-6-phosphatase catalytic subunit 2)
- GABRB3 (gamma-aminobutyric acid type A receptor subunit beta3)
- GABRR2 (gamma-aminobutyric acid type A receptor subunit rho2)
- GHRHR (growth hormone releasing hormone receptor)
- GOLGA2 (golgin A2)
- GTSE1 (G2 and S-phase expressed 1)
- HDAC6 (histone deacetylase 6)
- HEATR1 (HEAT repeat containing 1)
- HNF4A (hepatocyte nuclear factor 4 alpha)
- HNF4G (hepatocyte nuclear factor 4 gamma)
- HOMER2 (homer scaffold protein 2)
- HS2ST1 (heparan sulfate 2-O-sulfotransferase 1)
- HSPH1 (heat shock protein family H (Hsp110) member 1)
- ISOC1 (isochorismatase domain containing 1)
- LINC00115 (long independently transcribed non-coding RNA 115)
- LLPH (LLP homolog, long-term synaptic facilitation factor)
- MAGEB2 (MAGE family member B2)
- MELK (maternal embryonic leucine zipper kinase)
- NOTCH1 (notch receptor 1)
- NR2C2 (nuclear receptor subfamily 2 group C member 2)
- NUDT7 (nudix hydrolase 7)
- PCK2 (phosphoenolpyruvate carboxykinase 2, mitochondrial)
- PEX1 (peroxisomal biogenesis factor 1)
- PGRMC1 (progesterone receptor membrane component 1)
- PMVK (phosphomevalonate kinase)
- PRCP (prolylcarboxypeptidase)
- RAP2A (RAP2A, member of RAS oncogene family)
- SIRT3 (sirtuin 3)
- SPAG7 (sperm associated antigen 7)
- XBP1 (X-box binding protein 1)
- ZNF586 (zinc finger protein 586)

Down-regulated or lower (41):
- ACOT7 (acyl-CoA thioesterase 7)
- ADAM17 (ADAM metallopeptidase domain 17)
- ADAMTS1 (ADAM metallopeptidase with thrombospondin type 1 motif 1)
- ADRA1A (adrenoceptor alpha 1A)
- AIMP2 (aminoacyl tRNA synthetase complex interacting multifunctional protein 2)
- ALOX5AP (arachidonate 5-lipoxygenase activating protein)
- APEH (acylaminoacyl-peptide hydrolase)
- ARHGAP26 (Rho GTPase activating protein 26)
- ARHGAP6 (Rho GTPase activating protein 6)
- BHMT2 (betaine--homocysteine S-methyltransferase 2)
- BMP7 (bone morphogenetic protein 7)
- BPIFA1 (BPI fold containing family A member 1)
- BRD3OS (BRD3 opposite strand)
- CAP1 (cyclase associated actin cytoskeleton regulatory protein 1)
- CD63 (CD63 molecule)
- CDK10 (cyclin dependent kinase 10)
- DBP (D-box binding PAR bZIP transcription factor)
- DOCK6 (dedicator of cytokinesis 6)
- ECEL1 (endothelin converting enzyme like 1)
- EED (embryonic ectoderm development)
- ETF1 (eukaryotic translation termination factor 1)
- FERMT2 (FERM domain containing kindlin 2)
- GAPDH (glyceraldehyde-3-phosphate dehydrogenase)
- HSPG2 (heparan sulfate proteoglycan 2)
- IFT81 (intraflagellar transport 81)
- IQCH (IQ motif containing H)
- ITCH (itchy E3 ubiquitin protein ligase)
- KRT19P2 (keratin 19 pseudogene 2)
- LSM14A (LSM14A mRNA processing body assembly factor)
- LYRM1 (LYR motif containing 1)
- MAP2K2 (mitogen-activated protein kinase kinase 2)
- MARS1 (methionyl-tRNA synthetase 1)
- MEIS3P1 (Meis homeobox 3 pseudogene 1)
- MT1G (metallothionein 1G)
- MTMR7 (myotubularin related protein 7)
- MVB12B (multivesicular body subunit 12B)
- NBR1 (NBR1 autophagy cargo receptor)
- NCR3 (natural cytotoxicity triggering receptor 3)
- PPP1R13L (protein phosphatase 1 regulatory subunit 13 like)
- PRDM14 (PR/SET domain 14)
- TIMM17B (translocase of inner mitochondrial membrane 17B)

Set: CPC009 VCAP 6H-BRD-K15716662-10.0
